Gene list: CPC016 MCF7 6H-BRD-K80348542-10.0
Species: Homo sapiens
Database: Enrichr library LINCS L1000 Chem Pert
Set type: genes differentially expressed after treatment with a drug or compound
Resource: https://clue.io/

Up-regulated or higher (137):
AASS, ABCA6, ABLIM1, ADAMTS7, ADGRG3, ADH5, ADSL, AGL, AMDHD2, ANXA11, AQP1, ARF3, ARG2, ARID1A, ARID5B, ART1, ASF1B, B3GNT1, BAG4, BAP1, BRAP, C11orf71, C1orf116, C6orf62, CA4,
CACNA1I, CALU, CARMIL1, CAT, CBR3, CCDC59, CCL25, CCND2, CDC20, CENPF, CEP104, CERS4, CGGBP1, CHD8, CHST2, COL2A1, COPZ2, CTNNA1, CXCR5, CYB561, CYB5A, CYLD, CYP4A11, DGKA, DHRS7,
DHX40, DMP1, DNAAF2, DSTN, DYRK2, EDNRB, EI24, EPB41L2, EPHA3, ERAP1, FAM174C, FER, FGF13, FGF4, FGF5, FGF6, FGFBP1, FLAD1, FMO2, FOXC2, FRY, FUT6, G6PC2, GALNS, GALNT2,
GARRE1, GIN1, GLIPR1, GLRA3, GNL3L, GPR107, GPR65, GTF2E2, GUF1, GULP1, H2BC21, H2BC4, HDAC2, HDAC6, HERC6, HINT1, HNF4A, HNRNPDL, HOMER2, HOPX, HSF1, IFNA2, INKA2, IQGAP1, JPT2,
KCNK1, KLHL21, LAP3, LHCGR, MISP, NCK2, NPHP4, NR1I2, NUP93, ODR4, OPCML, OPHN1, OSGIN1, OXSR1, PGM5, PLEKHH3, PLXND1, PPP6C, PRCP, PTPRF, PWP1, RAD50, RASL12, SLC35A1, SPAG7,
SYK, SZRD1, TAF1A, TLCD3A, TOR1AIP1, TRIM13, UGCG, WASHC4, XBP1, XPNPEP1, ZNF451, ZNF862

Down-regulated or lower (126):
COX7C, CPA2, ACAA1, CDC14A, PRKACB, ALDH9A1, RNF19A, GFRA4, ITCH, CIZ1, EZR, CTNNA1, ZNHIT3, OLFML2B, RETREG2, AGRN, TBKBP1, ZNHIT2, NAXD, EIF2B3, ATP5PO, DBR1, PRNP, ERN1, CASC3,
CEP72, DOCK6, CENPC, STAT5B, UMOD, NEU2, ARID3B, COPZ1, ZNF79, AKAP13, CES3, CALR, RTN3, HDLBP, DFFB, HSD17B12, DRP2, SBSPON, ATP6V0A1, ELK3, CLEC2B, DVL1, CDC23, GRID2, INF2,
AATF, NR2E3, AFF1, TRIM2, WASHC3, IGHM, KERA, POP4, XK, CNOT4, YWHAH-AS1, CLEC1B, ZNHIT6, CEACAM3, CD320, P2RY2, COL4A3, PGRMC1, ATP2C1, ARMC6, AGK, CEND1, GPR85, BBS9, AOAH,
ALDOA, AKAP17A, SUGCT, TANC2, CALY, FAM182B, NPAS1, PRKACA, MELK, IKBKB, IQSEC3, SINHCAF, IKBKE, CHD5, CASK, NOTCH1, ING1, CRYBB1, TALDO1, NRIP3, CLTA, COCH, STAT3, CENPN, TNFAIP8,
PPID, DNAJC9, CUL9, AKT3, GABRR2, PPFIBP1, DNPH1, ZNF787, KLK8, EML3, FASTKD1, TNFRSF11B, BCKDHB, KIFBP, INHBE, ZNF783, GFI1B, CUL3, EPS8L2, CD7, COPB2, CD74, PDLIM1, HUS1, HHLA1,
HFE
